Gene set: GSE165548 2 V 0 GEMCITABINE HUMAN
Species: Homo sapiens
Database: Enrichr library RummaGEO DrugPerturbations 2025
Study: GSE165548
Set type: genes differentially expressed after treatment with a drug or compound
Resource: https://rummageo.com/

Up-regulated or higher (12):
ATP2A2, CA8, CBLN2, CCNL1, F11R, ICAM1, LMO7, NDNF, POLK, RORA, THSD4, TMEM204

Down-regulated or lower (62):
NDUFA1, VXN, HLA-DRA, ACTL8, TMEM278, MRPS23, ANK3, CHI3L2, ANKEF1, GSC, DBI, PARK7, PSORS1C1, SAMD9L, S100A2, ECRG4, ATP5MF, BEND7, EPHA7, TNFSF15, APOBEC3G, COX6C, EVA1B, ATP5PD, LEFTY2,
FOXI1, TLE1, DIO2, COXFA4, NES, C6orf15, TANC2, SSBP2, KLK8, PLEKHB1, PRPF38B, CNIH3, TFCP2L1, APBB2, S100A4, APOL3, RCSD1, CPA5, SFRP1, SLC6A11, VWA5A, LSM2, H2AC14, RAB13, TMA7,
TRIB2, PET100, FAM107B, NQO1, SAA2, CALML3, DLGAP1, SCNN1B, GRAP2, MEST, MINDY4, SERPINB1
